Organism: Homo sapiens
Source: Harmonizome dataset CM4AI KOLF21J CRISPRi Gene Perturbation Atlas
Set type: gene perturbation
Association: gene-gene perturbation associations by differential expression of gene A following perturbation of gene B
Measurement: gene expression by RNA-seq

Increased expression (231):
ABCA13, EMCN, BTBD16, TWIST1, KRTAP13-4, MRGPRX3, MNX1, IRX3, MYL10, GATA2, WDR93, CAPS, MYO16, CLCN1, THSD1, SPX, HMX1, C1QL2, MTMR11, OXER1, MEIOB, DOK7, CYP2C19, KIAA1755, GLRX,
PXT1, CARNS1, SLC7A4, EPX, ASAH2, CD84, MMP19, PGM5, XKR3, SPNS3, LHB, BIN2, KCNH3, TSKS, SLC37A2, FAM216B, RNF113B, OR4F17, CYP2E1, MAGEA4, ZEB2, SLC35G6, OR2B6, CFAP99, ZBTB42,
KLHL38, PI16, FER1L6, HLX, ELAVL4, PLEKHG7, CD274, CD6, AGTR1, C1orf53, OR10A6, SH2D6, SPINT3, TOR3A, NRROS, ABCG5, GNAT3, CD69, TTLL8, IAPP, GIMAP4, KCNMB1, OR2AG1, CD48, PTH2,
SLC22A13, OLAH, LILRB5, LIX1, CC2D2B, ARHGDIG, TDRD10, EPGN, DNAAF8, CABCOCO1, PROC, CTXN2, LY96, ITGB7, SLC17A8, IL1A, PRR23A, ALPG, DERPC, PLAAT4, CLEC4G, CCDC198, PSKH2, MAB21L4, DRD2,
ARL9, VXN, ANKRD55, OPTC, GAS2L2, LRRN4, LOC124905976, SMPD3, DRC1, TEX29, TMEM255A, OR9H1, C1orf105, NT5DC4, MORN5, GARIN1A, PENK, H2BW1, CSF1R, ACP7, SPAAR, UTS2B, PIRT, SRGN, DNAJB13,
KCNK3, TMEM132E, CCDC154, ITGBL1, DUSP26, MORC1, SLC1A7, MAGEB17, PROZ, ZNF671, OR13A1, OR1C1, LIMS3, BATF2, FZD1, RAD21L1, ALX4, CTAGE9, PTGIR, ROPN1L, HHATL, PNLIPRP2, MAP3K19, ZNF728, BPIFB1,
HAO2, GSTT2B, RHCG, CCDC9B, DNAAF1, ADAM2, EDN1, RAX2, WNT5A, WDFY2, ZNF33B, SACM1L, PLEKHF2, AGPAT3, TRIM5, TRPC4, HSP90AA1, MIER3, TMEM213, LYG1, CEPT1, SLIRP, NR5A2, PLRG1, GRPR,
HSP90AB1, UBL3, ASB14, MGAM, ABTB2, JSRP1, SLC9B1, TMED7, TTC14, HSPA14, GINM1, C22orf42, SMIM1, LRRTM4, FANCL, RINT1, TMEM41A, ZNF630, POLR2H, TMEM192, SHROOM3, TRIM4, LMO2, PDCD10, TRAPPC8,
NOP10, MYL12B, NPIPB11, TM7SF2, CACNA1E, POP5, MANF, AIP, TNPO2, MTO1, FPR3, FOXO6, NELFE, SAAL1, SIDT2, PPP1R17, RPL6, STXBP1, PLA2G3, GLRB, RFC2, OSTC, TMEM254, ZNF157, DYNLT2B,
DNAJC12, STAP2, FZD6, PFKP, NOL11, RPL7

Decreased expression (109):
- CALHM2 (calcium homeostasis modulator family member 2)
- SPN (sialophorin)
- GRM5 (glutamate metabotropic receptor 5)
- SAMD10 (sterile alpha motif domain containing 10)
- GHDC (GH3 domain containing)
- TARS1 (threonyl-tRNA synthetase 1)
- LOC122539214 (Zinc finger protein LOC122539214)
- BMP8B (bone morphogenetic protein 8b)
- PACRG (parkin coregulated)
- MAD2L1BP (MAD2L1 binding protein)
- ANXA11 (annexin A11)
- BMX (BMX non-receptor tyrosine kinase)
- CD164L2 (CD164 molecule like 2)
- NPIPA5 (nuclear pore complex interacting protein family member A5)
- CD226 (CD226 molecule)
- CNTN2 (contactin 2)
- ALDH1A1 (aldehyde dehydrogenase 1 family member A1)
- ST8SIA4 (ST8 alpha-N-acetyl-neuraminide alpha-2,8-sialyltransferase 4)
- TMEM132D (transmembrane protein 132D)
- CYP2C18 (cytochrome P450 family 2 subfamily C member 18)
- TFCP2L1 (transcription factor CP2 like 1)
- PEAR1 (platelet endothelial aggregation receptor 1)
- ATG9B (autophagy related 9B)
- TMEM272 (transmembrane protein 272)
- TTC22 (tetratricopeptide repeat domain 22)
- H2BC3 (H2B clustered histone 3)
- PARVG (parvin gamma)
- MYH7B (myosin heavy chain 7B)
- MLANA (melan-A)
- IDI2 (isopentenyl-diphosphate delta isomerase 2)
- SEMA3G (semaphorin 3G)
- ACRBP (acrosin binding protein)
- FAM43B (family with sequence similarity 43 member B)
- PRB3 (proline rich protein BstNI subfamily 3)
- PCDHA5 (protocadherin alpha 5)
- SPDYE6 (speedy/RINGO cell cycle regulator family member E6)
- NXPH3 (neurexophilin 3)
- SP100 (SP100 nuclear body protein)
- SPMIP4 (sperm microtubule inner protein 4)
- FBRSL1 (fibrosin like 1)
- FLT4 (fms related receptor tyrosine kinase 4)
- WDR17 (WD repeat domain 17)
- ZNF423 (zinc finger protein 423)
- GLDN (gliomedin)
- MYCBPAP (MYCBP associated protein)
- TRMO (tRNA methyltransferase O)
- NMB (neuromedin B)
- DNAJB2 (DnaJ heat shock protein family (Hsp40) member B2)
- ZBTB7C (zinc finger and BTB domain containing 7C)
- VIRMA (vir like m6A methyltransferase associated)
- CCNT1 (cyclin T1)
- H2BC17 (H2B clustered histone 17)
- TRIM58 (tripartite motif containing 58)
- IDUA (alpha-L-iduronidase)
- HSPA13 (heat shock protein family A (Hsp70) member 13)
- SUMO4 (small ubiquitin like modifier 4)
- TSNARE1 (t-SNARE domain containing 1)
- FANCM (FA complementation group M)
- ZNF821 (zinc finger protein 821)
- PKIG (cAMP-dependent protein kinase inhibitor gamma)
- RECQL5 (RecQ like helicase 5)
- C11orf98 (chromosome 11 open reading frame 98)
- LOC102723564 (E3 ubiquitin-protein ligase HERC2-like)
- ACHE (acetylcholinesterase (Yt blood group))
- SEPHS2 (selenophosphate synthetase 2)
- CIMAP3 (ciliary microtubule associated protein 3)
- MYO7A (myosin VIIA)
- ARMCX6 (armadillo repeat containing X-linked 6)
- IGF1 (insulin like growth factor 1)
- MYG1 (MYG1 exonuclease)
- KCNIP4 (potassium voltage-gated channel interacting protein 4)
- SLCO5A1 (solute carrier organic anion transporter family member 5A1)
- COLGALT2 (collagen beta(1-O)galactosyltransferase 2)
- MAPK8IP3 (mitogen-activated protein kinase 8 interacting protein 3)
- PDPR (pyruvate dehydrogenase phosphatase regulatory subunit)
- KCNJ11 (potassium inwardly rectifying channel subfamily J member 11)
- NPEPPS (aminopeptidase puromycin sensitive)
- CDK2AP1 (cyclin dependent kinase 2 associated protein 1)
- MYCBP2 (MYC binding protein 2)
- CHN1 (chimerin 1)
- TSLIG2 (tRNA splicing ligase complex subunit 2)
- KIF2C (kinesin family member 2C)
- EXOC4 (exocyst complex component 4)
- CCSER2 (coiled-coil serine rich protein 2)
- RND3 (Rho family GTPase 3)
- KLHDC4 (kelch domain containing 4)
- IER3IP1 (immediate early response 3 interacting protein 1)
- ARHGAP45 (Rho GTPase activating protein 45)
- DCAF10 (DDB1 and CUL4 associated factor 10)
- SYCP3 (synaptonemal complex protein 3)
- TFAP2E (transcription factor AP-2 epsilon)
- SMYD4 (SET and MYND domain containing 4)
- ENKUR (enkurin, TRPC channel interacting protein)
- BBS12 (Bardet-Biedl syndrome 12)
- PCDHGA8 (protocadherin gamma subfamily A, 8)
- RFC4 (replication factor C subunit 4)
- TPI1 (triosephosphate isomerase 1)
- ZNF250 (zinc finger protein 250)
- NPC1 (NPC intracellular cholesterol transporter 1)
- PLK3 (polo like kinase 3)
- TECPR2 (tectonin beta-propeller repeat containing 2)
- PDIA6 (protein disulfide isomerase family A member 6)
- PROSER1 (proline and serine rich 1)
- WDR91 (WD repeat domain 91)
- SLCO4A1 (solute carrier organic anion transporter family member 4A1)
- SEMA4D (semaphorin 4D)
- SLC6A15 (solute carrier family 6 member 15)
- ASB8 (ankyrin repeat and SOCS box containing 8)
- SLC17A5 (solute carrier family 17 member 5)

Set: MYDGF
myeloid-derived growth factor. The protein encoded by this gene was previously thought to support proliferation of lymphoid cells and was considered an interleukin. However, this activity has not been reproducible and the function of this protein is currently unknown. [provided by RefSeq, Jul 2008] (NCBI Entrez Gene Database, 56005)
